Gene set: SA-1937516
Species: Homo sapiens
Database: Enrichr library LINCS L1000 Chem Pert Consensus Sigs
Set type: genes differentially expressed after treatment with a drug or compound
Resource: https://maayanlab.cloud/sigcom-lincs/#/Download

Up-regulated or higher (246):
GIMAP6, ARHGEF40, TFAP2C, EPHA3, SH3GLB2, PALLD, KIF5C, ZBTB20, CBX7, CD48, MFHAS1, CPQ, ACKR1, SLC6A15, SOD3, TGFBR3, LCP1, RBM3, PLXNC1, CH25H, DPP4, ENPP4, PMP22, SOBP, ACTC1,
NDRG2, RPS4Y1, PLBD1, APOD, ITK, CDK5R1, CTSK, ARHGAP6, SOD2, DPT, C1QTNF3, COL6A2, CRYBG1, ICAM1, DUT, MAGEB2, VTCN1, PAGE4, MEOX1, HSPA6, PCDH9, CXCL12, MTUS1, CXCL5, DES,
IL10RA, ISLR, PDLIM3, GPNMB, FOXF1, SSPN, ARMCX3, SORBS1, CXCL14, MAGEA6, PBK, CHRDL1, TMEM100, CRISP3, IL6, SMAD1, PCOLCE2, MAFB, PCSK5, RTN1, DCN, LAMC1, RAB7A, MMP12, GNG11,
PTGER4, NRN1, CYP4B1, CTSC, RAI2, NR2F2, CLEC3B, EFNB2, DACH1, AQP1, LIMCH1, CLCA4, SERPINF1, NMU, CLGN, NKX3-1, IGFBP5, PRIM1, KLHL21, FRMD4B, DLD, HBB, PRC1, TPSB2, KRT13,
RBPMS, MGP, PARP2, DHDDS, NID2, GANAB, CD163, PTN, FBLN1, EGFL6, LMOD1, TMEM109, MYOC, NFKB2, MAGEA12, TMX4, TPSAB1, MKNK1, PLPP3, ANK2, LTBP4, FRZB, TMPRSS2, PSAP, CSTA,
KLK3, COL15A1, EPN2, CSRP1, ROBO1, SLC26A2, HLA-DPA1, CCL19, NCAM1, CADM1, CCL4, CCN3, ACP5, EIF1AY, HSPA1A, NUP85, SSX1, NEFH, ITIH5, OSR2, CENPU, CHGB, SHROOM2, AQP3, MFAP4,
CCL13, SRPX, C1QA, ADH1B, C1QB, C1R, PDGFRL, PFKFB3, AKAP12, GNG12, MAGEA1, TCF21, MYH11, CFD, MID1, TP63, ITGA8, FABP5, MEOX2, FGL2, STXBP6, ABCA8, PRKAR2B, NLRP2, ACKR3,
BHLHE41, RNASE1, LPAR1, MAOA, SVIL, ACTG2, MAGEA3, PAN2, MYO1D, FXYD6, CCL21, ZNF652, FGF13, CD209, MAN1C1, FCGR2B, MCAM, IGF1, SERPING1, ABCC5, COL14A1, SFRP1, FBLN5, TGFBI, PLEKHA5,
IL32, LGALS1, NRCAM, JCHAIN, BSG, COL7A1, AOC3, KLK2, ARG2, EDNRA, CCNF, DNAJB1, PLA2G2A, KDM5D, PDZRN4, GPM6B, THBS4, GNPTAB, QPCT, RUNX3, LAMA4, C1S, NFATC3, S100B, A2M,
TNC, HMG20B, HSPB8, ADAMTS5, SYNM, SETBP1, HMOX1, SFN, HLA-DQA1, RNF144A, GRK3, ANGPTL2, DAAM1, IKZF1, LSM5, CSRP2, SPON2, PDZRN3, ACSL1, DPYSL3, SCGB1A1

Down-regulated or lower (246):
LBP, TFF2, INSR, CLDN10, FERMT1, STEAP3, CHMP4A, SMAD3, RBM39, RBBP8, IFIT1, MT1E, MGAT4B, DLX2, AHSG, EIF4A2, TDO2, ZFAND5, ALCAM, CITED2, THBS2, PAK6, COL8A1, SERPINA5, FGB,
COL11A1, HSD17B11, LAMP5, CFI, EPCAM, CDKN1A, MSMO1, NDUFV2, ZNF195, RGS4, LGALS4, ERBB4, TRIM22, LTA4H, CDK7, ALB, TPBG, TNNT1, CYP26A1, ELANE, SERPINA1, MYOF, DNAJC12, MUC5AC, SPINK1,
RNASE2, LGALS3BP, TPM2, SCGB2A1, DLK1, DSP, IFITM2, CLTB, KIT, FTH1, RELB, BEX1, RBP1, CLEC11A, MYB, TM4SF1, IFIH1, NFE2L2, MT1H, CLNS1A, APOA2, OXA1L, AZU1, P4HA1, EFHD1,
TALDO1, MET, MT1HL1, HACD1, ALDH5A1, DOK5, ANXA10, MX2, PTX3, POLR2H, DUSP4, MCTP1, GPX7, PPA1, EIF3F, CA2, ACAA2, KLF6, TGIF1, EREG, IFITM3, AMBP, MT1G, CD81, MAGED1,
HSD17B2, GCH1, VNN1, ORM1, MICAL2, SLC75A1, NMI, WT1, SLC27A2, ALDH3B1, CCT7, KCNE4, AOC1, TAF10, NXF3, HP, SULT1A1, DKK1, MSN, PSMD2, PNMA2, CYP24A1, ITGAE, MAMLD1, ABCC3,
BAZ2B, NFE2, MMP7, FGG, GPX1, ISYNA1, GASK1B, DAPK1, GATA6, SELENOW, CTSG, GSTO1, BGN, HNMT, TIMM8B, CDH2, PAPSS2, CHST15, RIDA, LMO2, CFAP298, PLPBP, CDC25B, PDGFC, OXTR,
TXNDC9, CP, APOA1, TRAK1, SH3YL1, PLK2, CEACAM6, GRAMD2B, MOSPD1, SOD1, FAP, PRTN3, OBSL1, FGA, S100P, MACF1, SQOR, NQO1, DHRS3, AREG, ZNF165, CDH11, MT2A, AMIGO2, IGLL1,
AHCY, S100A14, PTPRE, PXDN, TSPAN8, IFRD2, HMGB3, EIF5B, B3GNT2, SEL1L3, DDAH1, FBN2, C5, AGT, TPD52L2, CPT1A, ZYX, ILK, LXN, ACTN1, RUNX1, ZNF281, SPINT2, AKR1C3, ATP2A3,
SCG5, NT5E, CTSE, DRAM1, METRN, TST, CTSZ, ASCL1, CEMIP, CHI3L1, HPGD, KCTD14, KRT19, PODXL, FOXA2, PSMA6, TNFRSF11B, PSMB8, SH3BP4, TLK2, F2RL1, CCNG1, NSMF, DMTF1, CCT8,
FGL1, TLR4, ISG15, POSTN, PTTG1IP, CCK, ADAM28, SLC2A10, RAB13, SULT1A2, DHCR24, DTX4, MT1F, STAR, IER3, BPIFA1, PSMA1, TFRC, HAL, THY1, ACOX2
